PPIP5K2
Homo sapiens, Harmonizome dataset CM4AI KOLF21J CRISPRi Gene Perturbation Atlas

diphosphoinositol pentakisphosphate kinase 2. Inositol phosphates (IPs) and diphosphoinositol phosphates (PP-IPs), also known as inositol pyrophosphates, act as cell signaling molecules. HISPPD1 has both IP6 kinase (EC 2.7.4.21) and PP-IP5 (also called IP7) kinase (EC 2.7.4.24) activities that produce the high-energy pyrophosphates PP-IP5 and PP2-IP4 (also called IP8), respectively (Fridy et al., 2007 [PubMed 17690096]).[supplied by OMIM, Mar 2008] (NCBI Entrez Gene Database, 23262)

Set type: gene perturbation
Association: gene-gene perturbation associations by differential expression of gene A following perturbation of gene B
Measurement: gene expression by RNA-seq

Increased expression (236):
GJA3, CELA3A, PITPNM3, SERPINE3, CNTNAP4, DDN, SKOR1, LRRC56, PAX9, ARHGAP36, CD300A, ASPG, THAP6, PPBP, RNF17, ZACN, SPOCK2, TXLNB, SLC6A2, MAP3K7CL, FBXL6, ADGRE3, IZUMO3, HEATR9, SPINK6,
MFAP4, MYOM3, REN, HBZ, KRT76, LGALS2, MRC1, GRP, FAM181A, FAM181B, EVPL, ZNF804B, KIAA1755, FGF4, COPZ2, F2, ARL17A, PTGFR, CXCL2, TRPV3, ABCG5, BSX, PTGER1, MS4A15, OR2AJ1,
LCN12, RGPD3, TPRX1, LOC124909439, FAM228A, LAMA3, MS4A5, OR10C1, CNTN6, PCDHGC4, WNT9B, GPR84, HAL, MS4A13, CCR9, PNLIPRP2, GPR35, LOC124900192, SPATA31H1, CIMAP1B, CLEC20A, NFILZ, PLPP4, GUCY1A1, ATPSCKMT,
CCDC9B, NECTIN4, CD300LF, RNF113B, GZMM, TFEC, TNFRSF19, TUBA3E, PCDHB14, OAS1, PCDHA8, IL12RB1, ATP13A5, PRB1, TBX22, USH1G, SORT1, OR6C1, THPO, OVOL3, IL5, STXBP5, TACSTD2, MTMR7, ZIC4,
TMEM239, ANXA10, CALCA, MAG, ZSWIM2, PDILT, TBPL2, AQP9, DPRX, PTGIR, ERICH6B, SLC6A17, NPFFR1, PKDREJ, CD53, PAGE4, PEBP4, WDR5, SERPINB10, RNLS, ZP1, PMP2, KEL, RPA4, GFI1B,
PLSCR5, MRLN, ERICH6, LCNL1, TAF7L, UBAP1L, CGB1, PCDHGA4, F13B, LHX9, LHX3, NYX, LAMB4, ADAM12, GOLGA8N, GCNT3, LRRC24, DMRTB1, GSDMA, DLX2, SYNGR4, KISS1, SLC22A24, ANKS4B, FBXO40,
CFAP47, IL9R, ITGB7, ARL13A, COL9A2, CLEC9A, B4GALNT1, ITGA8, HRG, ADRA1B, ALLC, CLCNKB, LRRC31, NDUFAF4, PTCRA, CD8A, ZBED6, TRPM1, TNFRSF10C, KRTAP8-1, ANXA8, AHSG, HIGD1C, TSSK1B, PITX1,
ISLR2, SETD2, SPINT4, NRGN, TMEM88, LANCL3, OR51I2, FGF16, POTEG, EPX, DAND5, ABCA10, ANKRD33, MAPK11, FADS6, MT1A, TCF21, TMEM150B, EVA1C, HSD11B1, PPFIA2, OR2A42, OPTC, MESD, TNNC1,
C8orf88, PIGF, TNFRSF6B, PIN4, C10orf67, MAN2A2, ABCB5, SLC25A43, CAMK2A, ANO6, KCNE4, MTLN, NCAPG2, ANXA1, NEU1, BOLA3, RRP8, MAN1B1, MAP1B, ANAPC16, CCDC25, CTIF, ORC3, ACAD11, MGST3,
GAP43, SALL4, INTS4, COA3, RNH1, ST6GALNAC3, SPIDR, TMEM127, GPHRA, SFT2D1, PFKM

Decreased expression (103):
- PPIP5K2 (diphosphoinositol pentakisphosphate kinase 2)
- KLK13 (kallikrein related peptidase 13)
- ZFP3 (ZFP3 zinc finger protein)
- MRS2 (magnesium transporter MRS2)
- CADM1 (cell adhesion molecule 1)
- BTRC (beta-transducin repeat containing E3 ubiquitin protein ligase)
- REM2 (RRAD and GEM like GTPase 2)
- SMPDL3A (sphingomyelin phosphodiesterase acid like 3A)
- PCOLCE2 (procollagen C-endopeptidase enhancer 2)
- DOC2B (double C2 domain beta)
- RGS22 (regulator of G protein signaling 22)
- COL6A2 (collagen type VI alpha 2 chain)
- GHR (growth hormone receptor)
- DRC8 (dynein regulatory complex subunit 8)
- DNAAF19 (dynein axonemal assembly factor 19)
- VWC2L (von Willebrand factor C domain containing 2 like)
- EMC9 (ER membrane protein complex subunit 9)
- REEP1 (receptor accessory protein 1)
- CD82 (CD82 molecule)
- TSPAN5 (tetraspanin 5)
- ABR (ABR activator of RhoGEF and GTPase)
- HTR2C (5-hydroxytryptamine receptor 2C)
- CSTPP1 (centriolar satellite-associated tubulin polyglutamylase complex regulator 1)
- RENBP (renin binding protein)
- ILKAP (ILK associated serine/threonine phosphatase)
- TNNI1 (troponin I1, slow skeletal type)
- KCNAB3 (potassium voltage-gated channel subfamily A regulatory beta subunit 3)
- BGN (biglycan)
- MYOCOS (myocilin opposite strand)
- TECTA (tectorin alpha)
- DCST1 (DC-STAMP domain containing 1)
- SLC22A9 (solute carrier family 22 member 9)
- RNF39 (ring finger protein 39)
- DDTL (D-dopachrome tautomerase like)
- SCRG1 (stimulator of chondrogenesis 1)
- C17orf78 (chromosome 17 open reading frame 78)
- ROGDI (rogdi atypical leucine zipper)
- TMEM121 (transmembrane protein 121)
- TRIL (TLR4 interactor with leucine rich repeats)
- DNAJC5G (DnaJ heat shock protein family (Hsp40) member C5 gamma)
- DNAAF8 (dynein axonemal assembly factor 8)
- GPRC5A (G protein-coupled receptor class C group 5 member A)
- TSNAXIP1 (translin associated factor X interacting protein 1)
- GRK7 (G protein-coupled receptor kinase 7)
- PLET1 (placenta expressed transcript 1)
- P2RX7 (purinergic receptor P2X 7)
- CPZ (carboxypeptidase Z)
- SLC31A2 (solute carrier family 31 member 2)
- KRT15 (keratin 15)
- RELN (reelin)
- LRRC3 (leucine rich repeat containing 3)
- CST1 (cystatin SN)
- MFNG (MFNG O-fucosylpeptide 3-beta-N-acetylglucosaminyltransferase)
- DLX3 (distal-less homeobox 3)
- KCNK15 (potassium two pore domain channel subfamily K member 15)
- ANKRD16 (ankyrin repeat domain 16)
- C8orf76 (chromosome 8 open reading frame 76)
- MCUB (mitochondrial calcium uniporter dominant negative subunit beta)
- NHS (NHS actin remodeling regulator)
- EWSR1 (EWS RNA binding protein 1)
- CNDP1 (carnosine dipeptidase 1)
- IL6R (interleukin 6 receptor)
- RPS17 (ribosomal protein S17)
- ZNF44 (zinc finger protein 44)
- AFF4 (ALF transcription elongation factor 4)
- SRCAP (Snf2 related CREBBP activator protein)
- PON2 (paraoxonase 2)
- SPMIP2 (sperm microtubule inner protein 2)
- ZNF600 (zinc finger protein 600)
- DNAH10 (dynein axonemal heavy chain 10)
- CPNE5 (copine 5)
- TBC1D10A (TBC1 domain family member 10A)
- ZCCHC24 (zinc finger CCHC-type containing 24)
- NUDT16L1 (nudix hydrolase 16 like 1)
- TIPIN (TIMELESS interacting protein)
- TANC1 (tetratricopeptide repeat, ankyrin repeat and coiled-coil containing 1)
- SPTAN1 (spectrin alpha, non-erythrocytic 1)
- SPDYA (speedy/RINGO cell cycle regulator family member A)
- YWHAE (tyrosine 3-monooxygenase/tryptophan 5-monooxygenase activation protein epsilon)
- ZNF787 (zinc finger protein 787)
- C12orf75 (chromosome 12 open reading frame 75)
- RAE1 (ribonucleic acid export 1)
- TARS3 (threonyl-tRNA synthetase 3)
- CNGA4 (cyclic nucleotide gated channel subunit alpha 4)
- TMEM18 (transmembrane protein 18)
- COX17 (cytochrome c oxidase copper chaperone COX17)
- MCTP2 (multiple C2 and transmembrane domain containing 2)
- STRADB (STE20 related adaptor beta)
- FBXL4 (F-box and leucine rich repeat protein 4)
- H2BC26 (H2B clustered histone 26)
- ODAD3 (outer dynein arm docking complex subunit 3)
- LRRC4 (leucine rich repeat containing 4)
- PAQR5 (progestin and adipoQ receptor family member 5)
- CLVS2 (clavesin 2)
- MCUR1 (mitochondrial calcium uniporter regulator 1)
- NRP1 (neuropilin 1)
- CYP26A1 (cytochrome P450 family 26 subfamily A member 1)
- LRRC66 (leucine rich repeat containing 66)
- FAM8A1 (family with sequence similarity 8 member A1)
- ZFHX4 (zinc finger homeobox 4)
- ZC3H12C (zinc finger CCCH-type containing 12C)
- STX16 (syntaxin 16)
- OXNAD1 (oxidoreductase NAD binding domain containing 1)
